# MET KO MOUSE GSE38342 SAMPLE 1500

Organism: Mus musculus
Source: KEA3, kinase perturbations GEO library
Content: genes that change after a single kinase is perturbed (GEO study)

Genes (328):
Cep170b, Luc7l3, Cs, Mcm4, Cox6b1, Rps14, Set, Rpl9, Msh6, Tle3, Ppid, Chordc1, Rbm14, Rps21, Rps28, Hars1, Rpl10a, Gltp, Larp4, Uqcrc2, Eif5a, Mrps18b, Rps27l, Gm13363, 2410006H16Rik,
Hsp90ab1, Haus6, Magoh, LOC100044627, Rpl22, Sephs2, Rpl37a, Dcaf13, Gm12508, Ybx3, Twnk, Phlda2, Rrn3, Mrpl41, Asf1b, Auts2, Rpl3, Peg10, Akap8, Esrp1, Rpl18, GM19586, Dek, Rpl23a, LOC100045866,
Tceanc, Tent4b, Eef1a1, Rps26, Nap1l1, Cct6a, Gm10269, Apex1, Abce1, Slbp, LOC100048552, Gata2, Hdgf, Nucleolin, Lgalsl, Ippk, Nop56, Kdg4, Hmgb2, Tfap2c, Washc5, Vdac2, Cox5a, Gnl2, Perp,
Rps13, Tfrc, Eef1d, Dynlt1a, Gm3373, Hadh, Fh1, Tma7, Ss18l2, Rpl14-ps1, Slc25a5, Apoo, Tex30, Npm1, Pttg1, Cdh1, Hacd3, Ubald2, Atp5mk, Srsf1, Rap2c, Rps8, AU015836, Hspb1, Gm5805,
Hnrnpa3, Btf3, Impdh2, Hsph1, Pcbp1, Cdkn1c, Tcp1, Pdcd4, Cul4b, Psmb3, Wdr3, Cyc1, Rhox6, Rnf44, Slc9a6, Atp5po, Snu13, Rnf111, BC055324, Rhox5, Etfa, Rpl35a, Sod2, Uhrf1, Uba52,
Rpl32, Ptma, Ddx39a, Pcna, Psma7, Rps7, Pfdn6, Gm19579, Lrrc40, Prelid3b, Lgals1, Gm2897, Nop10, Psat1, Xlr4c, Rpl35, Slc16a1, Gjb3, Stmn1, GM20253, Krt19, Snrpe, Rps3a1, Erdr1x, Supt16,
Vasp, Eno1b, Rps12, Zranb2, Atp5f1a, Rlim, Hat1, Rps24, Rpl27, Dnaja1, 1110038B12Rik, Rpl4, Pkp4, Morf4l2, Cks2, Cacybp, E2f3, C1qbp, Pawr, Hnrnpu, Tdg, Eif1a, Shisa4, Nudcd2, Ndufb7,
Tex19.1, Rpl19, Rhox9, Senp3, Rpl14, Rfc4, Ncapg, Fkbp3, Naa50, Prr13, Rsl24d1, Noa1, Upf1, Hnrnpk, Chchd10, Mtm1, Insig1, Rpl26, Zbtb10, Nup85, Drg1, Prim1, Lyrm4, Tcf20, Tuba1b,
Rps10, Cox4i1, Mat2a, Plac1, Calm1, Olr1, Dlx3, Rps9, Hspd1, Cct2, Rpl36a, Ywhae, Rps11, LOC100503055, Mrfap1, Ddx3x, Uchl3, Wsb1, Gar1, Ldoc1, Nutf2, Rpl28, Fen1, Rpl36, Rpl6,
Ugdh, Osbpl11, Gm10335, Cdca8, Tfdp1, Cox7a2, Eef1b2, Selenoh, Gjb2, Eif2s3x, Slc2a1, Basp1, Gm10268, Tomm22, Mak16, Eif3g, Ddx21, Qrich1, Tgm2, Ndufs7, Cox5b, Rps19, Tsr1, Dctpp1, Naf1,
Cmpk1, Srpk1, Rpl8, Rpl34, Naca, Gnl3, Hspe1, Mcm7, Ptges3, Rpl7a, Snrpd2, Sin3b, GM19420, Prdx1, Xpo1, Reep6, Atp5me, Rps5, Rpl11, Birc5, Cox6c, Rps6-ps4, Snrpg, Kpnb1, Sall4,
Rbbp7, Hnrnph1, Phf13, GM9817, Tubb2b, Cip2a, Fbl, Rps25, Ccne1, Ran, Anp32b, Kif26a, Drosha, Rrm2, Snhg1, Gm12191, Idh3g, Rplp2, Rpl7, Hsp90aa1, Rps23, Ccna2, Gm6788, Gm10221, Mdh2,
Dnmt1, Rpl37rt, Lpl, Lmnb1, Cd164, Dis3, Fem1b, Cycs, Rps12-ps24, Gm2223, Gm10709, Gm11847, Atp5pb, Atp5mc3, AU018091, Atp5mj, Bex1, Phb2, Rhox4e, Tbca, Timm23, Ctps1, Tyms, Eif3i, Erh,
Rps18-ps6, Trim6, Mrpl16
